Set: Genes Down-Regulated In CPSF6 Binding Sites In MEFs From Mbnl1/2 KO Myotonic Dystrophy Mice Vs WT Mice GSE60487
Species: Mus musculus
Database: Enrichr library HDSigDB Mouse 2021
Study: GSE60487
Set type: gene signatures collected for Huntington's disease research
Resource: https://www.hdinhd.org/

Genes (227):
Abraxas2, Acta2, Adam19, Adamts1, Adar, Adra1d, Aebp1, Afap1, Agrn, Ahnak2, Amotl2, Angel2, Angptl2, Ano6, Apol6, App, Arsj, Axl, B4galt5, Bst2, Bud31, Carmn, Cav1, Cavin2, Ccdc50,
Ccdc6, Ccdc80, Ccng1, Cd248, Cd81, Cdh13, Cebpd, Cep250, Chst7, Clip2, Cnot12, Col12a1, Col1a1, Col3a1, Col5a1, Col5a2, Col6a3, Crtap, Cspg4, Cthrc1, Cxcl5, Dguok, Dkk2, Dmpk, Dsel,
Dysf, Efemp2, Ehbp1l1, Ei24, Eif4g1, Emp1, Epb41l3, Ercc5, Evc, Fas, Fat4, Fbln2, Fbn1, Fbn2, Fhl1, Flnb, Fn1, Fosl2, Fzd4, Gas1, Gask1b, Get4, Gja1, Glb1l, Glis3,
Helz2, Hic1, Hivep2, Hoxa10, Hoxa9, Hoxd13, Hspg2, Ibtk, Ifi44, Ifit1bl1, Ifit3, Ifitm2, Igfbp5, Il1rl1, Il6st, Inka2, Inpp5b, Itm2b, Kif1c, Lama5, Lars2, Ldlrad4, Lgals3bp, Lhx9, Lonp1,
Loxl1, Lrp1, Lsg1, Lsp1, Ltbp3, Lypd6, Macir, Magi1, Map4, Mir214, Mme, Mov10, Muc6, Mx2, Myh9, Nbdy, Neat1, Nfatc4, Nfix, Nisch, Noct, Notch3, Nrp1, Nudt13, Oas2,
Olfml2a, Otulin, Parp9, Pbxip1, Pcdh7, Phldb1, Pkd1, Plce1, Plcxd2, Plec, Plekhg2, Plekho2, Plpp3, Pml, Podn, Ppan, Prickle3, Psmc5, Psme2, Ptov1, Ptp4a3, Ptx3, Qsox1, Rab5c, Rb1cc1,
Rcc2, Rhno1, Rmnd1, Rmrp, Rnd3, Rnf123, Rnf150, Rnf213, Rnf31, Rnu11, Rpap3, Rpph1, Rsad2, Rspo2, Scaf1, Scarb2, Sdc1, Sdf2, Sema3d, Sema4b, Serpine1, Serpinh1, Setd1b, Sfrp2, Sft2d1,
Slc24a3, Slc2a12, Slc35e4, Slc3a2, Slc8a1, Slco2a1, Smg7, Sned1, Snora64, Sox4, Sparc, Speg, Sptbn1, Src, Srcap, Stat1, Stat2, Sulf1, Sulf2, Synpo, Tbx15, Tcof1, Tef, Tfap2a, Tgfbr2,
Tgfbr3, Thbs1, Thbs2, Timp2, Timp3, Tln1, Tln2, Tmem109, Tnfrsf12a, Tnrc18, Tns3, Tpm1, Trim25, Trim32, Trps1, Tspan4, Tuba4a, Uba7, Unc5b, Usp36, Xpo4, Zc3h4, Zcchc24, Zeb1, Zfp36l2,
Zmat3, Zmiz1
